Organism: Homo sapiens
Source: Enrichr library Sciplex Drug Perturbation Signatures 2025
Set type: genes differentially expressed after treatment with a drug or compound
Resource: https://jaspar.elixir.no/

Up-regulated or higher (500):
ABHD2, ACLY, ACSL3, ACTG1, ACTN4, ACTR2, ADCY8, ADH5, AGL, AGO2, AGR2, AHNAK2, AKAP13, AKR1B10, AKR1C1, AKR1C2, AKR1C3, ALDH1A1, ALDH3A1, ALDH7A1, ANAPC5, ANP32A, ANXA1, ANXA4, AP1S3,
APBB2, APEH, API5, APLP2, ARF1, ARHGAP11B, ARHGEF3, ARL3, ARMC1, ASPH, ASPM, ATAD5, ATF6, ATG9A, ATL3, ATP13A1, ATP1B1, ATP2A2, ATP5F1E, ATP6AP1, ATP6V1H, ATP8B1, AVPI1, BASP1, BAZ1B,
BCAS1, BLTP3B, BMPR2, BOP1, BPTF, BRCA1, BRI3BP, BRIP1, BSG, BTN3A3, BTRC, CADM2, CALM1, CAMK2D, CAMK2G, CANX, CAPZA1, CAPZB, CARMIL1, CASD1, CAVIN1, CCDC137, CCDC171, CCNJL, CCT2,
CD44, CD99L2, CDK12, CDK5RAP2, CELF1, CEMIP, CENPF, CENPK, CHD8, CHEK1, CHLSN, CINP, CLDN2, CLU, CMSS1, CNOT10, COL18A1, COP1, COPS3, COX7A2, COX8A, CPEB2, CPLX2, CPNE3, CPSF3,
CST1, CTDSPL2, CTTN, CXXC1, CYB5R3, CYP4F3, DAND5, DCAF13, DCAF6, DCBLD2, DDX56, DEK, DIAPH1, DIAPH2, DIAPH3, DIP2C, DKK1, DLG5, DNA2, DNAJB6, DNM1L, DNMT1, DOCK10, DPM1, DSPP,
DYNC1LI2, ECE1, EDF1, EEF1B2, EEFSEC, EIF1, EIF3B, EIF4B, EIF4H, EIF5B, ELAC2, ELP3, EML1, EMP2, ENO1, EPN1, EPRS1, EPS15L1, ERGIC3, ERLIN1, EXOC4, FAM168B, FAR1, FARS2, FARSB,
FAU, FBXO46, FKBP1A, FKBP4, FOXK2, FTL, FUCA2, GABRB3, GAPDH, GBE1, GCLC, GCLM, GDAP2, GIGYF2, GLIS3, GNB1, GNPDA1, GOLGA4, GOLIM4, GOLPH3, GPAT3, GPATCH2L, GPHN, GPX2, GRB2,
GSE1, GSPT1, GSR, GSTP1, H2AZ2, H3-3B, HACD3, HDGF, HDGFL3, HDLBP, HELLS, HIPK2, HLCS, HNRNPR, HSP90AA1, HSP90AB1, HSP90B1, HSPA9, HSPD1, HUWE1, IFFO2, IFT54, IGFBP3, IMMP2L, IPO7,
IQCB1, IRS2, ITCH, ITGB1, ITGB5, ITM2C, ITPA, JUP, KANK1, KDELR2, KHDC1, KIF13A, KIF20B, KIF23, KIF27, KIZ, KLHDC10, KNL1, KPNB1, KRT18, KRT19, KRT7, KRT8, KRT81, KTN1,
LAMA5, LARP1, LARP4B, LBR, LDHB, LDLRAD3, LIMCH1, LMAN2, LMNB1, LNPEP, LNPK, LOC112694756, LRRC58, LTBP4, MAGED1, MAP1B, MAP3K14, MAP7, MAPKAP1, MARCKS, MARK2, MAST2, MCM4, MDH2, MEGF9,
MEIS2, MESD, MGST1, MGST3, MIMS1, MKI67, MKNK2, MLEC, MMS22L, MON1B, MORC4, MPDU1, MRPL12, MRPL13, MRPS27, MSRB3, MUC5AC, MYH9, MYL12B, MYL6, MYO19, MYO5C, MZT2B, NAMPT, NCAPD2,
NCAPG2, NDUFAF3, NEMF, NETO2, NHP2, NLK, NLN, NOL10, NOL8, NPDC1, NRG1, NUCKS1, NUP155, OSBPL10, OTUD7B, PA2G4, PABPC1, PAFAH1B2, PALB2, PAXBP1, PBX1, PCLAF, PDE3A, PDE4B, PDE7A,
PDIA4, PDSS1, PFN1, PHACTR4, PHB1, PHF14, PI4KA, PITRM1, PLA2G4A, PLCE1, PLEKHA6, PLIN4, PLOD1, PLXNA2, PM20D1, PNPT1, POLR2I, POLR2L, PPA1, PPARGC1A, PPM1G, PPP1R12A, PPP2R1A, PPTC7, PRDX5,
PRELID1, PRKAA1, PROC, PRRC2C, PRSS3, PSMA7, PSMB3, PSMB5, PSMB6, PSMC4, PSMC5, PSMD4, PSMD7, PSMD8, PSPC1, PTGES2, PTMA, PTPRM, PUS7, PYGB, RAB10, RAP1GAP, RCC1, RDX, RHOBTB1,
RNASE1, RNASE12, RPL10A, RPL11, RPL12, RPL13A, RPL15, RPL18, RPL19, RPL27, RPL3, RPL35A, RPL38, RPL4, RPL5, RPL8, RPLP0, RPLP1, RPLP2, RPS11, RPS14, RPS15, RPS17, RPS18, RPS23,
RPS27, RPS3, RPS6, RPS7, RPS8, RPSA, RTN4RL2, RUSC2, S100A10, S100A4, SAP130, SDHA, SEC31A, SEC62, SERBP1, SFSWAP, SH3BGRL, SHTN1, SIN3A, SKIC3, SLC11A2, SLC12A2, SLC1A5, SLC25A12, SLC35F3,
SLC39A14, SLC4A2, SLC6A6, SLC7A11, SLC7A5, SLC9A2, SLK, SMARCA5, SMIM44, SNRPB, SNRPD2, SNX1, SNX6, SOAT2, SP100, SPPL2A, SPTBN1, SRSF3, SSR2, STIP1, STK32B, STOM, STRN3, SUCLG2, SUPT16H,
TAC4, TADA2A, TAGLN2, TANGO6, TBC1D16, TBC1D5, TCF7L2, TEX2, TGFBR3, TIMM50, TKT, TLN1, TM4SF4, TMBIM6, TMED9, TMEM184B, TMEM245, TMEM43, TMSB10, TMX1, TNFRSF1A, TNFRSF21, TNRC6A, TNS4, TOB1,
TOMM7, TPI1, TPM3, TPR, TRAM1, TRAM2, TRIM16, TRIM9, TSLIG1, TTC1, TUBA1B, TUBB4B, TUBGCP2, TUFM, TXNRD1, TYW1, UBA1, UBAP2L, UBC, UBE2D2, UBE2I, UBE2M, UBE4B, UBL4A, UBR2,
UFL1, UGDH, UGGT2, URI1, USP37, USP9X, VCP, VEZT, VIM, VPS13B, VPS53, VPS72, VRK3, WDHD1, WDR1, WDR45, WIPF1, XPO6, XRCC2, XRN2, YLPM1, YWHAB, ZKSCAN1, ZNF573, ZNRF1

Down-regulated or lower (500):
AAK1, AARS1, ABCC1, ABCC3, ABCC4, ABHD3, ABI2, ABL1, ABL2, ADAM17, AFF1, AHI1, AKAP12, AKAP9, AKT3, ALDH2, ANK2, ANK3, ANKIB1, ANKRD11, ANKRD27, AOPEP, AP2S1, APP, AQR,
ARHGAP12, ARHGAP21, ARHGAP26, ARHGAP5, ARHGEF28, ARIH1, ARL15, ARMH3, ARPC2, ASH1L, ASXL1, ATAD2B, ATP11A, ATP1B3, ATRAID, ATRX, ATXN1, ATXN2, ATXN3, AUTS2, AVL9, B4GALT1, B4GALT5, BABAM2, BAZ2B,
BCL2L1, BDP1, BICC1, BIRC6, BLTP3A, BMPR1B, BRAF, BRD4, BTBD1, C1RL, C5, CACNA1D, CAND1, CATSPERB, CBFB, CBL, CCAR1, CCDC57, CCDC91, CCND3, CD46, CDC27, CDC42BPA, CDC73, CDK13,
CDKAL1, CEP350, CERS6, CHD7, CHD9, CLTC, CMTM8, CNNM1, CNNM2, CNTN1, CNTNAP3, COBLL1, COG5, COPA, COQ10B, CREB1, CREBBP, CRIM1, CRK, CSNK1A1, CTBP2, CTNNA1, CUX1, CXADR, CYP20A1,
CYRIB, DAPK1, DCAF1, DCAF7, DCAKD, DDX3X, DENND1A, DENND4A, DGKD, DLG1, DNAAF9, DNM1, DNM2, DNMT3A, DNPEP, DOCK3, DOCK5, DSTN, DUSP4, EDN1, EEA1, EFNA5, EFTUD2, EHBP1, EIF2AK2,
EIF3K, EIF3M, EIF4EBP1, EIF4G3, ELL2, ELMO1, EML4, EPC2, EPHX1, ERRFI1, ESF1, ETHE1, EVA1C, EXOC6B, EYA4, FAF1, FAF2, FAM107B, FAM13B, FAM168A, FBXL17, FBXO42, FGB, FGD6, FGFR1,
FGG, FHIT, FKBP2, FMNL2, FN1, FNDC3A, FNDC3B, FOSL1, FOXK1, FOXN2, FOXP1, FRAS1, FRMD3, FSTL4, FTO, FYCO1, GALNT2, GCC2, GDF15, GLG1, GLYR1, GMDS, GPBP1, GPC6, GPCPD1,
GPRC5A, GRAMD1B, GULP1, HEATR5A, HELZ, HERC1, HERC4, HIF1A, HKDC1, HOMER2, HOOK3, IBTK, IER3, IFT43, IGF2BP2, IGF2BP3, IGFBP4, IGSF1, INO80D, INTS2, ITGA3, ITGAV, ITSN2, JARID2, JMJD1C,
KATNIP, KDM5B, KIAA0232, KIAA1671, KIF5B, KLF12, KMT2A, KYNU, L2HGDH, LAMB1, LGALS12, LGR4, LIMD1, LITAF, LMNB2, LONP2, LPGAT1, LPP, LRBA, LRIF1, LRMDA, LRP6, LTBP1, LTBP3, MACROD2,
MAP3K20, MAP4, MAP4K3, MBNL1, MBTD1, MCU, MDFIC, MDM2, MED13, MED13L, METAP2, MFSD12, MGAT5, MIA3, MICAL3, MIER1, MKLN1, MLPH, MORF4L1, MPG, MRTFA, MTCL1, MYO10, MYO18A, MYO1E,
MYO6, MZF1, N4BP2L2, NAA25, NBEAL1, NCOA1, NCOA2, NCOA3, NCOA6, NCOR2, NECTIN2, NEDD4, NEDD9, NEK9, NF1, NFAT5, NFE2L1, NFIA, NGLY1, NHSL1, NINL, NIPBL, NPEPPS, NPLOC4, NR6A1,
NRIP1, NSMCE4A, NT5C2, NTN4, NUAK1, NUMB, NUP153, NUP160, OSBPL3, OSBPL9, PAFAH1B1, PAPPA, PAPSS2, PARD3, PCDHB16, PCSK5, PCYOX1, PDE4D, PDE7B, PDK4, PDLIM5, PHACTR2, PHF3, PHIP, PHLPP1,
PIR, PKM, PLCB4, PLD3, PLPP1, PLS3, PMEPA1, PMS1, PNISR, PON2, PPP1R12B, PPP1R9A, PPP3CA, PPP3CB, PPP4R2, PRC1, PRKCA, PRKCSH, PRKD2, PRKRIP1, PRPF3, PRRC2B, PSIP1, PSMD5, PTBP3,
PTGR1, PTK2, PTPN12, PTPN4, PTPRF, PTPRJ, PTPRK, R3HDM1, R3HDM2, RAB7A, RAD51B, RAI14, RALGAPB, RAP1B, RAPGEF1, RAPH1, RBM26, RBM39, RBM47, RBPMS, RC3H1, RDH10, RERE, RFX3, RFX7,
RGS17, RHPN2, RIC8B, RILPL1, RIN2, RNASE3, RNF34, RNF38, RPL28, RPTOR, RRAS2, RSPO3, RTN3, SARAF, SCAI, SCAMP1, SCLT1, SCMH1, SCN9A, SEC11A, SEC24A, SEC63, SEMA3A, SEMA3C, SENP6,
SERINC5, SERPINE1, SEZ6L2, SF3B2, SFPQ, SFXN1, SGPP1, SH3RF1, SHANK2, SHLD1, SIK2, SIK3, SINHCAF, SLC22A3, SLC25A21, SLC25A37, SLC30A9, SLC39A11, SLC3A2, SLC41A2, SLC4A4, SLC6A4, SMAD2, SMAD3, SMG1,
SMIM14, SNX29, SNX8, SOCS6, SOS1, SOS2, SPAG9, SPATA6L, SPATS2, SPIDR, SPPL3, SRGAP1, ST3GAL2, ST6GAL2, STAM, STAT5B, STK24, STK38, STK39, STXBP5, SYT1, TAB2, TACC2, TAF15, TANC2,
TAOK3, TAX1BP1, TBL1X, TCF12, TENT2, TFDP2, TFPI, TGFBI, TGM2, THADA, THOC2, THSD4, THSD7A, TM4SF1, TMEM120B, TMEM156, TMEM161B, TMEM65, TMOD3, TNFRSF10B, TNPO1, TNRC6B, TNS3, TP63, TPD52,
TRAPPC8, TRERF1, TRIP11, TRPM7, TSC22D1, TSPAN14, TTC28, TTL, TUBA1C, TUBD1, TUG1, TXNDC11, UACA, UBAP1, UBAP2, UBE2E1, UBE2R2, ULK1, UNC13B, UNK, USP3, USP34, USP36, USP53, USP8,
UVRAG, VCAN, VCL, VDAC2, VPS13A, VPS54, VSIG10, VTI1A, WAC, WDFY3, WDR35, WNK1, WWOX, YAP1, ZCCHC7, ZCCHC8, ZDHHC17, ZDHHC21, ZFAND3, ZNF254, ZNF292, ZNF532, ZNF609, ZSWIM5, ZSWIM6

Gene set: A549 ENTACAPONE 10NM 24H
